Gene list: methylene-chloride
Species: Homo sapiens
Database: Harmonizome dataset LINCS L1000 CMAP Chemical Perturbation Consensus Signatures
Set type: small molecule perturbation
Association: gene-small molecule associations by differential expression of gene following small molecule perturbation
Measurement: gene expression by L1000 assay

Increased expression (1):
ID4

Decreased expression (1):
- SNAP25 (synaptosome associated protein 25)
